Set: BTK
Species: Homo sapiens
Database: Enrichr library LINCS L1000 CRISPR KO Consensus Sigs
Set type: genes differentially expressed after knockdown, knockout, mutation or overexpression of the named gene
Resource: https://maayanlab.cloud/sigcom-lincs/#/Download

Up-regulated or higher (246):
THEMIS2, OAS2, POU2AF1, ASRGL1, IFI44L, OSBPL1A, PMM2, FNBP1, EXT1, CP, GAL, MUC5B, CILP, DAAM1, ENOPH1, SERPINI1, CD69, NVL, MRPL12, CCNE1, DDX60, PIMREG, MX2, IRF8, NPDC1,
PPIG, WSB2, SMAD3, CD52, PLEKHA1, CHRDL1, UCK2, ARTN, PCSK6, PAX5, ANK2, LARS2, OAS3, LRRC41, SNCA, UGT2B17, MTHFD1, AKAP8L, IMP3, SDHB, MYLK, ST6GALNAC5, NME3, CTSK, ACKR3,
NR2F2, CRABP1, MRPS16, TIMM17A, SNX7, CCNB2, BST2, ADGRE5, LMO4, RAB13, GPX4, IFI6, SIX1, DLGAP5, RFX5, CAP2, IGFBP2, CTBP1, NEFH, CCK, PGAM1, LAP3, PFDN2, APEX1, SCARB1,
PLP1, ABCG1, SPRY1, IFI44, GALNT14, ID3, RXRA, RAB38, PTK2, IFI27, CIRBP, MX1, E2F5, CD19, VPS72, CPVL, CD27, RNASET2, VPREB3, DERA, AHNAK2, AGR2, PCLAF, DLK1, CLEC2B,
ZHX2, CHST15, CIT, HEATR1, RGS13, COL4A1, CELF2, IFIT1, DPYSL2, MNAT1, DNMT3A, GUCY1B1, FZD2, CENPF, NT5DC2, MEOX2, RIMS3, CDC20, SAMD4A, HERC6, EEF1A2, MTR, MSLN, PRL, ID2,
MUC16, EXOSC4, BPIFA1, OXA1L, SLC38A6, MYH10, SP110, UCHL1, UCP2, GPER1, NUCKS1, SLCO1B3, PDGFRA, PNMA8A, HLA-DQB1, ARID4B, ENC1, ANP32E, EPHB3, CYC1, COG2, SH3TC1, SFTPA2, STAT1, NME4,
YBX3, EVL, ASCL1, EGR2, SCRG1, OLFM1, PLTP, RASSF2, TACC3, MRPL15, PLK1, TYRP1, CCDC92, PCDH9, SERPINB4, MAEA, CHRNA1, SERPINF1, SYT1, KIF1A, ZC3HAV1, IFIH1, ID1, GAS1, CYCS,
AIM2, PEG3, SLC39A8, HAVCR1, BTK, SPINT2, CD81, FBXO2, MIS18A, P2RY14, LAMA5, HEXB, ETNPPL, CDCA4, FAM120A, CYBA, EVI2A, NACC2, CDC123, TFPI2, IDH2, LAPTM4B, KRT6A, TMEM100, GFRA1,
CAST, RHOB, ANP32A, DZIP1, PPA2, SMAD1, PBX1, SLC38A1, BASP1, IFI16, FADS2, FEZ1, LMO3, PFKM, PTGDS, LMNB2, DGLUCY, ISG15, SULT1C2, TOMM20, OAS1, AURKB, PFKP, NR4A2, CDK2AP1,
PJA2, SCD, TNC, UCHL5, SERPINB3, PPP2R1B, ST6GAL1, DNAJB6, F2R, PPP3CA, CKB, SUB1, CENPE, MFAP2, CDCA3, ZNF395, DDX21, MCUB, INAVA, ENAH, AQP4

Down-regulated or lower (241):
SERPINB2, GAPDH, VAMP8, RASA4, PTX3, NSDHL, VBP1, ZBTB18, APOC1, RAI14, UFD1, LEPR, DLG3, LAMB1, CAPG, MINDY1, FNBP1L, AREG, PTPRK, BCAP31, EIF1AY, SLC39A14, AOC1, TSPAN8, ZNF394,
MAGEA6, PERP, SLC38A2, KRT5, LGALS3, WNT5A, FCGBP, SLC25A14, CGRRF1, LGALS4, MSN, GSTT2, HSPA1A, COL4A5, DCN, KRT19, TNFRSF11B, SLC9A6, POLR2I, TBL1XR1, CAMK2N1, NPR3, UTP14A, LRRC37A3, FSTL1,
PHKA1, CCL2, LTF, MAGEH1, GSTA1, GATA2, NDUFA1, SGK1, LRRC17, ABCB1, CXCL8, SLC25A13, PPL, S100A7, AMACR, CLDN8, TMEM176B, MRPL40, DMTF1, TMPRSS2, PLS3, HPGD, GATA6, STC2, SNX11,
ARF3, CETN2, GLA, SPTAN1, UGT2B28, RTL8C, S100A8, MNDA, LSM5, RCBTB2, TMEM176A, ALG13, CHAC1, MAOA, ANPEP, KCNJ15, SMAGP, S100A14, C1GALT1C1, S100A2, MMP9, POLR1D, TPM2, TES, TM4SF1,
APOB, NXT2, TUG1, CRYAB, VAMP7, SLC16A6, SERPINA1, KRT15, ZBTB20, LASP1, MORC4, CSTA, SLC10A3, DRG1, MMP12, S100A10, NAA10, SCML1, RELN, GATM, TXNIP, TKTL1, SRGN, AZGP1, NAMPT,
SLC26A3, APOD, PRR15L, CUL4B, G6PD, RPL26L1, TLK2, FRY, DAXX, TMEM164, GGH, COQ8A, CASP2, SLC2A10, ABCC3, CLEC5A, CROT, GOLGA8A, AADAC, CLIC3, CFB, INPP1, MOSPD1, ERBB2, ANKRD28,
EFEMP1, SCNN1A, PLBD1, SLC1A1, NDFIP1, MCTS1, CDK5RAP3, AQP3, AMOTL2, HSD17B6, KDM3A, GOLT1B, TARP, GNG12, GABRE, MINK1, PRSS3, ZFPM2, JUP, SPRED2, NAB1, ZNF804A, FOSL2, MAGEA3, ITGA6,
MICAL2, FBXO3, AAMDC, PTPRO, DSP, FZD1, CAV2, MMP1, G0S2, PLXNB2, CEACAM5, SAT1, TACSTD2, ASNS, GADD45A, MPP1, KRT20, FAM3A, RPS4Y1, HPCAL1, PLOD2, ACSM3, ATG4A, LRP12, TFF3,
KRT18, IL1RN, CXADR, AQP1, XPNPEP1, MAGEA1, DHRS2, TSPAN6, EIF5A, CEACAM6, EIF2S3, ST18, IGBP1, PTBP3, MET, RNF128, BAMBI, NMU, DKC1, KDM5D, OGT, NONO, PSMD10, RALBP1, ACE2,
SERPINE2, LXN, GABRP, CEACAM1, AMMECR1, RTN2, INHBA, CST6, DEFB1, ALDOB, SFRP1, ATP11B, RFTN1, RND3, CES2, MFSD1
